RUVBL1
Homo sapiens, CM4AI KOLF21J CRISPRi Gene Perturbation Atlas, Harmonizome

Up-regulated genes (230):
TLR2, IL4I1, SERPIND1, NTRK1, HPD, ARRDC2, CATSPER4, CD200R1, FAM153A, AMBP, TMIGD2, DHRS2, NIPAL4, GPR35, CNR2, TMEM139, SLC45A2, TMEM176A, ADORA1, ABHD1, ZFP92, CALR3, SPMIP9, MYH13, FZD1,
ARL6, CIB4, GGT7, ATP1B1, CSPG4, CUBN, HUS1B, IFNK, CSRP3, SPDYE18, NAT16, HSPA1L, SCN10A, RABGGTB, ZNF385C, HORMAD1, GDF10, FGF20, PARP10, CXCR4, SLC8A3, SEMG1, PROX2, RNF111, EPOP,
TCEA3, UGT2B7, TMPRSS7, RPL31, SECTM1, EHF, SART1, ASB12, LOC102723564, SVEP1, MMP19, PLEKHN1, C9orf43, IPPK, FLACC1, TP53TG5, NGB, RLIG1, ACP4, ISM2, PCDHGA3, CLRN2, TAS2R46, DNAJB13, NR4A2,
NCKAP5, KRTAP5-11, GFRA3, EPHA3, GAPDHS, OR51M1, LRRC61, KRT5, PLPP4, TIE1, EHD1, TRIP10, RPS13, ITCH, ARID3A, TMEM234, TCP11L2, PCDHB6, SSTR5, CLDN5, ADAM29, ZNF492, INSM1, TMEM236, HRH4,
FAM107A, GIMAP7, CFDP1, FGF21, SMIM41, PLA1A, PPM1G, DMRTC1B, GNAT3, TNR, ABTB1, SLC16A3, SLA, C10orf90, C16orf89, EBF4, NANOS1, LIPH, CFAP65, PNMA5, SCYL1, GPR151, GOLGA8R, GNRHR, ADAMTS15,
SULT2A1, NR1I2, CMKLR1, PMP22, SPRR2A, FAR1, ZNF221, CEP70, NAT1, ABCC3, SNAPC3, UPB1, IRGM, MS4A13, OR10A6, MLC1, ECT2L, RIN1, GJB3, LCAT, EXOC3L1, TFIP11, KLHL10, MYLK4, TAF7L,
COL17A1, ARL14EPL, ZNF487, TMEM191B, HAVCR1, RPS26, NPR3, WRN, C9orf57, WNT16, TSNAXIP1, PCDHGB2, MT1M, NEIL1, AFM, GPRASP1, ASB15, ZNF565, DUSP9, SET, EXOC1L, ARHGAP8, OR14A16, SMC5, CFAP157,
TSSK6, KRTAP5-5, OLFML1, CLEC20A, F11, ANKRD62, CCNI2, ASXL2, CEP295NL, DNAH6, FUZ, P2RY12, PTCH2, DYNLT4, SLCO2B1, LHX1, TMEM204, FOLR2, LHX5, ADAM2, SMARCA2, NBPF8, MEIG1, TNRC6B, NYX,
KCNK4, SLC25A11, H2BC10, TAS2R19, TMDD1, NPIPB9, CD27, SMIM31, BIN2, FAM86B2, MZF1, ANKRD53, SKOR1, NPIPA6, KCNJ4, KATNIP, EBLN1, SH2D4B, WNT9B, LDHC, SHISA3, ESRRG, LONRF2, RAG1, COX7C,
OR10G3, SLC6A15, ITPRID1, WAS, SCIN
